# AC-82-PZ00_1uM

Organism: Homo sapiens
Source: Harmonizome dataset NIBR DRUG-seq U2OS MoA Box Gene Expression Profiles
Set type: drug perturbation
Association: gene-drug perturbation associations by differential expression of gene following drug perturbation
Measurement: gene expression by RNA-seq

Dose=1uM, 1,2,3,4,8,9,10,11-Octahydro-[1,4]diazepino[6,7,1-jk]carbazole, 5-HT2C Agonists;HTR2C agonist targeting HTR2C (Novartis, 6604933)

Increased expression (1):
- VAPA (VAMP associated protein A)

Link: https://pubchem.ncbi.nlm.nih.gov/compound/6604933
